Region-Specific Metabolism Maintenance Prdm16 GSE121014 1
Mus musculus, Enrichr library RNAseq Automatic GEO Signatures Mouse

Study: GSE121014
Set type: genes differentially expressed between conditions of a GEO RNA-seq study

Up-regulated or higher (250):
Abca8b, Abcc5, Adamts15, Adar, Ajuba, Akr1b10, Akr1b8, Ankfy1, Hap1, Aplp1, Apoc2l, Apol9a, Apol9b, Areg, Arhgap29, Arhgap35, Arhgef37, Ass1, Avpi1, Bace2, Batf2, Bax, Bcl2l1, Bloc1s2, Bmp4,
Bst2, Btc, C2, C4b, C4bp, Capg, Casp8, Ccdc122, Ccdc88b, Ccnd2, Ccng1, Cdkn1a, Chga, Chgb, Chmp4b, Clca4b, Clic1, Cmtr1, Cnep1r1, Ctss, Cyp4b1, Cyp4f17, Dapp1, Daxx, Ddah1,
Ddit4l, Ddx24, Ddx60, Dhx58, Dkk4, Dpm2, Dusp4, Dusp6, Dyrk3, Eda2r, Eid1, Eif2ak2, Elmo1, Emp2, Epha4, Ephx1, Epsti1, Ereg, Esr1, Etv4, Exoc4, Fbxo6, Galns, Galnt5, Gars1,
Gba1, Gbp3, Gbp6, Gbp7, Gcnt1, Gdf15, Ggh, Gimd1, Gm12250, Gm5431, Gm8113, Gm8797, Gpc4, Grina, Gsn, H1f2, H2-D1, H2-K1, H2-Q6, H2-T22, H2-T23, H2-T24, Herc6, Hk2, Hopx,
Hsd17b6, Hspa12a, Ifi27l2a, Ifi35, Ifi44, Ifih1, Ifit1, Ifit1bl1, Ifit1bl2, Ifit2, Ifit3, Ifit3b, Ifitm3, Igtp, Iigp1, Il18bp, Il1rn, Irf7, Irf9, Irgm1, Irgm2, Isg15, Isg20, Kcnk6, Krt18,
Lgals3bp, Lgals9, Liph, Ltf, Ly6e, Man2a2, Marcks, Mast1, Mbl2, Lpcat4, Mdm2, Med28, Mgmt, Mlkl, Mx1, Mx2, Myadm, Myd88, Nmi, Myo1c, Myof, Naga, Ncstn, Neu1, Neurl1a, Nostrin,
Nsf, Nt5c3, Nts, Oas1a, Oas1b, Oas1g, Oas2, Oas3, Oasl1, Oasl2, Ogfr, Or2v1, Pard6b, Parp10, Parp11, Parp12, Parp9, Pcsk1, Pgap1, Phf11d, Pik3r3, Plaur, Plekhn1, Plk2, Plxna1,
Pml, Prnp, Psmc1, Ptpn12, Ptprr, Pwwp2b, Pyy, Rab15, Radx, Rgs2, Rigi, Cck, Ripk3, Rnf213, Rnf43, Rsad2, Rtn4rl1, Rtp4, S100a11, S100a6, S100g, Samd9l, Scg2, Sh3bgrl3, Shisa5,
Slc12a8, Slc34a2, Slc35d2, Slc4a11, Slc52a3, Slc6a4, Slco2a1, Slfn4, Slfn5, Smim3, Sox9, Sp100, Sp110, Sp140, Spats2l, Sppl2a, Stat1, Stat2, Stom, Tbc1d9, Tc2n, Thnsl2, Tmem150b, Tmem62, Tmigd1,
Tmsb10, Tnfrsf12a, Tor1aip1, Tor3a, Tpcn2, Trafd1, Trex1, Trim25, Trim34b, Trim6, Ttc39a, Uba7, Ube2l6, Upp1, Usp18, Wdpcp, Xaf1, Zbp1, Zcchc2, Zfp703, Zfp958, Zfp961, Zmat3, Znfx1

Down-regulated or lower (250):
Cyp4f40, Add3, Clk4, Osbpl6, Homer2, Dhcr7, Gvin1, BC089597, Ces1e, Aldh1a7, Vps13a, Dicer1, Paxbp1, Lzts3, Echdc2, Bdh1, Chchd7, Qdpr, Sema4g, Slc26a3, Prodh, Pcdh19, Rab30, Rdh7, Fam13a,
Nat8, Prpsap1, Acat1, Akr1c14, Celf5, Ugt1a1, Aqp4, Abhd14b, Shpk, Atxn7l2, Sfxn1, Selenbp1, Usp2, Clk1, D3Ertd751e, Proz, Pank1, Baiap2l2, Tecr, Scoc, Adh6a, Hdac11, Slc37a4, Pank3, Npepl1,
BC017158, Acy1, Ttc3, Ahcy, Hook3, Phkb, Pycard, Vwa8, Gstz1, Pan2, Acss2, Ppa2, Syde2, Hlf, Tysnd1, Slc10a5, Gvin5, Ifi27, Ugt1a6a, Dgcr6, Slc11a2, Acp6, Trim2, Mgat4a, Adh1,
Ghr, Galk1, Zmym6, Syna, Reg1, Pde3a, Fcsk, Acsl1, Per2, Dhrs4, Pcyox1, Ces1f, Agmo, Reg3a, Fgfr3, Marcksl1-ps4, Slc22a1, Cep97, Gab1, Rhoq, Ugt1a9, Slco2b1, Bche, Fads2, Svip,
Cyp2c68, Pipox, Rab43, Otc, Mims1, Bri3bp, Chd6, Pex1, Atp5if1, Isoc2a, Snph, Mroh6, Mcrip2, Faah, Shank2, Mgam2-ps, Pccb, Gphn, Emc9, Rgl2, C2cd5, Acadm, Dmbt1, Myo7a, Dpyd,
Slc5a4b, Pard3b, Bco2, Aadac, Aco1, Coq8a, Slc25a42, Hsd17b13, Tfrc, Dgkz, C1qtnf12, Abcd3, Klhl2, Thoc7, Clasrp, Phgr1, Ttyh3, H2az2, Hsd11b2, Slc47a1, Ahsa2, Cndp1, Tppp3, Hadh, Gstm3,
Acsm5, Slc1a1, Fkbp4, Mgat4b, Kifc2, Adamtsl5, Dao, Mib1, Per3, Macrod1, Stx17, Nadk2, Adh4, Pdxk, Kbtbd11, Kif4, Pik3cb, Mlxipl, Ift54, Ugt2b5, Rmnd1, Mgst2, Gvin-ps3, Vwce, Oat,
Sdccag8, Kcnh7, Akr7a5, Ovol2, Idh2, Aamdc, Slc40a1, Fgf1, Nrg4, Anapc5, 2810408A11Rik, Clmn, Rhobtb3, Elf3, Acaa2, Acaa1b, Mcoln2, Wnk2, Cpt2, Bmp3, Cth, Abat, Osbpl5, Hsd17b4, Arg2,
Acer1, Pcca, Fmc1, Fh1, Cyp2c66, Tmt1b, Abhd18, Cask, Rfng, Ugt2b36, Kdsr, Lztr1, Mtx3, Ms4a18, Lpp, Stard7, Cd302, Paqr7, Eif4a-ps4, Mgst3, Chd3, Camk4, Mmgt1, Pyroxd2, St6galnac2,
Fam107b, Zcchc14, Tmem37, Uqcr11, Mroh2a, Slc39a5, Pdk1, Hbb-bs, Kif22, Otop3, Btd, Aldh18a1, Steap3, Elovl6, Fut8, Guf1, Vstm5, Coq10a, Sh3gl2, Prdm16, Thrb, Gvin-ps5, Aldh1a1, Sardh, Acot4
